Organism: Mus musculus (genes given as human orthologs)
Source: Harmonizome dataset GEO Signatures of Differentially Expressed Genes for Gene Perturbations
Set type: gene perturbation
Association: gene-gene associations by differential expression of gene A following perturbation of gene B
Measurement: gene expression by microarray

Increased expression (216):
ADORA2A, ANXA10, AP1M2, ARHGAP11A, ARHGEF40, ARL13A, ASB17, ATG12, ATP2B4, B2M, B3GAT1, BCL10, BOC, CADPS2, CCNDBP1, CD22, CDC25B, CDH17, CDKN2AIP, CFAP70, CKS1B, CLCA4, CLDN23, CNPY1, COL4A5,
COMMD7, COQ8B, CSGALNACT1, CTSB, CTSS, DHRS7C, DLX2, DPCD, DRD1, DUSP4, DUSP5, EDA2R, EGR2, EHD2, EIF1AD, EPHA8, ESCO2, ETFB, EXOC8, EXOSC7, FAM111A, FAP, FFAR4, FGF20, FKBP7,
FKBP9, FOXG1, FOXH1, FOXM1, FUNDC1, GALNS, GAPDHS, GATA6, GCH1, GDPD3, GEM, GJB6, GP1BA, GPR39, GPSM2, H2AX, H2BC10, HARBI1, HDAC6, HEATR3, HSF5, IER3, IFNAR2, IP6K3, IRX6,
ISY1-RAB43, JPT2, KCNAB3, KCNS2, KDM5C, KLF10, KLF5, KLHL42, LDB2, LGALS1, LHCGR, LIPG, LPAR6, LRP5, LRRC2, LRRC58, LRRTM3, LRRTM4, LSM12, LSM2, LSM3, LSM5, MARCHF3, MCOLN3, MEX3B,
MIEF2, MIER3, MIMS2, MNS1, MOB3B, MPL, MRPS18A, MRPS28, MSL3, MSX1, MTHFS, MYL6, NCAPD2, NDUFAF1, NEB, NIBAN3, NMB, NNAT, NR2E1, NRSN1, OPALIN, PCBD1, PCDHB3, PCLAF, PFDN2,
PFN1, PHF2, PHF21B, PIANP, PLAAT3, PLPPR2, PNPLA1, PNPLA8, POLL, PPP2R2B, PRPF40B, PRR3, PSMB2, PSMB3, QPRT, RAB13, RAB19, RABAC1, RANBP1, RAPGEF4, RARG, RBP4, RCL1, REM2, RHOB,
ROBO4, RPL22, RPRM, RPS6KA6, RPSA, RSL24D1, RTKN2, SALL4, SATB2, SCAP, SELENOI, SFRP1, SFT2D3, SHISA6, SHISAL2B, SLC12A7, SLC22A13, SLC23A1, SLC26A8, SLC38A5, SLC39A6, SLITRK2, SLTM, SMIM3, SMIM5,
SNRPD1, SOCS3, SP3, SPATS1, SPIN4, SPRR1A, SPRY2, SRCIN1, SRSF10, SSH3, ST3GAL2, STAG1, STARD3NL, TAFA2, TAP2, TCEA1, TDO2, THAP7, TLE1, TMEM132C, TMEM185B, TMEM234, TMEM35A, TREML1, TRHDE,
TRIM13, TTBK2, TTC5, UQCRC1, USP39, VCP, WDTC1, WHRN, YIPF1, YWHAH, ZBTB32, ZFP36, ZNF282, ZNF3, ZNF775, ZSCAN21

Decreased expression (263):
LRP4 FREM1 EMP1 LRRTM1 PLA2G15 AANAT PTPRU GOLM1 GUCD1 BNIP3 RGL2 GRIA2 TAFA3 RCN2 NFIX POU2F2 FSTL5 BBS12 CRYM TUBA4A PLXNA2 SREBF1 HOXB3 CD69 BRSK2
RAI2 ATP13A5 MAB21L2 CPSF1 PROCA1 SNPH RNF170 WSCD1 POLR1A GBP6 CRYAB PPP1R12C FOS PON2 PHKA2 CLIP2 SEL1L B3GLCT AK5 TFAP2B ALB RCVRN RTN1 MTNR1A ZMYND10
CRYGA ITGB8 VOPP1 SLIRP THUMPD3 AFP OSMR OPN1SW WHAMM LRIT1 ADAMTS4 CRYGB NR2E3 STC1 CCNB1 OLFML2B PALLD ZNF519 FSCN3 HSD17B3 GPR85 MPP4 PSMC4 HPS4 TUBB2A
TFAP2A CHDH ERI1 DENND5B KCNC2 SPIB NRL PDE6H PPM1J ELF3 TREH COL4A3 RTBDN REM1 RARRES2 KRTAP7-1 ISL1 HCFC1R1 HUNK ANAPC2 UBXN2A PPRC1 ST6GAL2 MS4A7 SPATA1
LRRN2 ZRANB3 GTSF1L CDC42BPG ZBP1 PCDH18 RPGR MAN2B2 WDR5 NEGR1 GAD2 IFT38 KATNAL2 SAG PWWP2B KCNJ16 TSPYL4 CADPS GPX1 MCM4 NDUFS2 TBCD SLC6A1 CBLN2 GRIK3
DDX55 TNFRSF19 GSDMD PITPNM2 CTNNA2 NLE1 PNPLA3 TUBB4A SYAP1 MTRF1L POLR2I CHODL CLK2 LMX1A FYCO1 LAMB3 POU4F1 CIB2 NEUROG2 TPH2 APPL2 FRMD4A WDFY2 SYT4 PARK7
BRSK1 SMARCE1 MRC2 UNC80 DOCK2 MSRA KCTD15 EVA1A ERICH6 PLOD3 CLIP3 TMEM130 MEGF10 RBP3 RIMS1 POLRMT FRMPD2 FAT3 STC2 FLJ22184 SBK1 KCTD1 CPNE7 SS18L1 GAP43
NUPR1 LALBA ACTG1 GPATCH1 PPA2 VSIG10 KLF1 ZMIZ2 LRRC46 LIMD1 MAP7D2 MOXD1 PIWIL2 DCUN1D5 FBP2 RTL8C CYP4V2 SPATA9 RBPMS2 ZPBP2 GNG11 MARK3 TSLIG3A ANKRD33 SPATA3
DMRT1 EGR1 RUNX1T1 DAPL1 PFN3 ARHGAP44 RPRD2 FTL MNT EMC2 SIRPB1 SERP2 TMEM181 GAD1 ABHD14A CRYGD PLEKHB1 CACNA1D CRABP1 EDEM2 MGA YPEL4 ARMC2 FAM234A SLCO2A1
HTRA1 SH3BGRL3 KCNK3 NEFL LHFPL6 METTL3 CCDC33 ARL6 TBC1D24 PAM16 SPTLC1 UBL7 MAPKAP1 TFAP2C ST18 CD200 WDR26 PHC1 UBC NDRG4 ETS1 CRYBA1 ASPA RP1 MICAL3
COX6B1 CYP4F3 CA2 PDE1B ZFHX2 SEZ6L PGBD5 CCDC106 PCDH12 TJP1 F2RL2 RNF145 SAMD7

Gene set: NRL_Deficiency_GDS1693_235_mouse_Photoreceptors cells of retinas at E16
Study: GDS1693
Link: http://www.ncbi.nlm.nih.gov/geo/query/acc.cgi?acc=GDS1693
